# CPC006 VCAP 6H-le 135-20.0

Organism: Homo sapiens
Source: Enrichr library LINCS L1000 Chem Pert
Set type: genes differentially expressed after treatment with a drug or compound
Resource: https://clue.io/

Up-regulated or higher (31):
ACTL7A, ANO10, RFX1, HLF, JMJD7, NR3C1, ZNF148, AKAP13, XK, ADGRG1, SIKE1, CFAP68, RFPL2, PPP2R5D, PWP1, DTX2, SLC22A1, HTR2C, SLC3A2, SSTR3, TBPL1, PLS3, NALF2, ZNF586, PLP1,
ABCA5, HTR3A, ERC2, WASHC3, PLXNA1, CUL4B

Down-regulated or lower (42):
- HERC6 (HECT and RLD domain containing E3 ubiquitin protein ligase family member 6)
- GPATCH3 (G-patch domain containing 3)
- RPN1 (ribophorin I)
- TFDP1 (transcription factor Dp-1)
- GOSR2 (golgi SNAP receptor complex member 2)
- RASGRF1 (Ras protein specific guanine nucleotide releasing factor 1)
- ARHGAP25 (Rho GTPase activating protein 25)
- OPLAH (5-oxoprolinase, ATP-hydrolysing)
- ASB1 (ankyrin repeat and SOCS box containing 1)
- CNPPD1 (cyclin Pas1/PHO80 domain containing 1)
- DUSP7 (dual specificity phosphatase 7)
- MYL9 (myosin light chain 9)
- ABHD2 (abhydrolase domain containing 2, acylglycerol lipase)
- DEGS1 (delta 4-desaturase, sphingolipid 1)
- APPBP2 (amyloid beta precursor protein binding protein 2)
- PDE4DIP (phosphodiesterase 4D interacting protein)
- BTN3A1 (butyrophilin subfamily 3 member A1)
- OTUB1 (OTU deubiquitinase, ubiquitin aldehyde binding 1)
- ITGB5 (integrin subunit beta 5)
- BMAL1 (basic helix-loop-helix ARNT like 1)
- BABAM2 (BRISC and BRCA1 A complex member 2)
- CD84 (CD84 molecule)
- LSR (lipolysis stimulated lipoprotein receptor)
- ACSBG1 (acyl-CoA synthetase bubblegum family member 1)
- PSME2 (proteasome activator subunit 2)
- ATP5MJ (ATP synthase membrane subunit j)
- HROB (homologous recombination factor with OB-fold)
- CDKL5 (cyclin dependent kinase like 5)
- APBA1 (amyloid beta precursor protein binding family A member 1)
- KRT5 (keratin 5)
- CD86 (CD86 molecule)
- OGFRL1 (opioid growth factor receptor like 1)
- ANXA11 (annexin A11)
- GLB1L (galactosidase beta 1 like)
- PAPPA2 (pappalysin 2)
- HAX1 (HCLS1 associated protein X-1)
- NENF (neudesin neurotrophic factor)
- IDE (insulin degrading enzyme)
- CCNC (cyclin C)
- MTERF3 (mitochondrial transcription termination factor 3)
- OXCT1 (3-oxoacid CoA-transferase 1)
- STAT5B (signal transducer and activator of transcription 5B)
